Gene list: CPC006 HT29 6H-arachidonyl trifluoro-methyl ketone-80.0
Species: Homo sapiens
Database: Enrichr library LINCS L1000 Chem Pert
Set type: genes differentially expressed after treatment with a drug or compound
Resource: https://clue.io/

Up-regulated or higher (178):
ACTG1, ADAM10, ADCY2, ADH5, AK2, AKAP8L, ALDOB, ALOX15, ALPK3, AMT, AMZ2, ANP32A, AP1M2, AP2S1, APOC4, APOE, ARHGAP28, ARHGEF3, ARID1A, ASB4, ASCC1, ASGR2, ASRGL1, ATP2A3, B3GALT1,
BAP1, BATF, BCAT2, BCKDK, BCL10, BRCA2, BSPRY, BTD, C11ORF48, C1QA, C1QB, C2CD5, C5, C6orf62, CACYBP, CALM3, CAPN11, CAPZA2, CAT, CBL, CCDC144A, CCL25, CCND3, CCR9, CD40,
CD99, CDH15, CDH3, CDHR1, CEACAM21, CENPI, CEP68, CEP76, CHRNA9, CIB2, CILP, CLU, CNIH3, CNTN1, COL1A1, COPZ2, COQ8A, CRTC3, CRY2, CTBP1, CYP2J2, DCAF10, DDX18, DECR2, DGCR11,
DICER1, DNAI2, DR1, DSG2, EDA, EDEM3, EIF6, ENSA, EPN2, EPOR, EPS8L1, ERC2, ERGIC3, ERLIN1, ESR1, EZH1, FAM13B, FAM149B1, FBL, FBXL12, FERRY3, FN1, FOXC2, GABRB3, GLP2R,
GMCL1, GULP1, H2AC11, HEBP1, HIBCH, HLF, HLTF, HNF4G, HOMER2, HSD17B11, HSP90B1, HSPG2, HSPH1, ICAM3, IGHM, INVS, ISOC1, ITGB3, ITGB3BP, JPT2, JUN, KANSL2, LAP3, LGALS4, LOXL1,
LOXL3, LYRM1, MAIP1, MELK, MIA2, MNAT1, MPIG6B, NAXD, NOP16, NOTCH1, NPBWR2, NREP, OR2B2, PHGDH, PKP3, PLP1, PLS1, PLXDC1, PLXNA1, PMM2, PMP22, PNLIPRP2, PODXL, PRKAG2, PTK2B,
RBMX, REG1CP, RER1, RFC2, RITA1, RNF34, RPL18, SH3BP5, SIKE1, SLC22A1, SLC27A3, SLC3A2, SPACA9, SPN, SSBP2, SSTR3, ST3GAL6, SYNGR3, TBC1D9B, TCERG1, TFDP2, TMEM258, TRIM13, UBE2C, UBQLN2,
VAV3, VWA7, ZNF586

Down-regulated or lower (69):
- PRUNE1 (prune exopolyphosphatase 1)
- YRDC (yrdC N6-threonylcarbamoyltransferase domain containing)
- NRAS (NRAS proto-oncogene, GTPase)
- CHRNG (cholinergic receptor nicotinic gamma subunit)
- RUVBL1 (RuvB like AAA ATPase 1)
- LSR (lipolysis stimulated lipoprotein receptor)
- STAT5B (signal transducer and activator of transcription 5B)
- CCDC40 (coiled-coil domain 40 molecular ruler complex subunit)
- ACKR1 (atypical chemokine receptor 1 (Duffy blood group))
- EPOR (erythropoietin receptor)
- RECK (reversion inducing cysteine rich protein with kazal motifs)
- DDX3X (DEAD-box helicase 3 X-linked)
- CD163 (CD163 molecule)
- DTNA (dystrobrevin alpha)
- JMJD6 (jumonji domain containing 6, arginine demethylase and lysine hydroxylase)
- DAXX (death domain associated protein)
- FERMT2 (FERM domain containing kindlin 2)
- COPB2 (coat protein complex I subunit beta 2)
- CD47 (CD47 molecule)
- CNTNAP1 (contactin associated protein 1)
- DCPS (decapping enzyme, scavenger)
- ENPP4 (ectonucleotide pyrophosphatase/phosphodiesterase 4)
- TUBB6 (tubulin beta 6 class V)
- PSMD10 (proteasome 26S subunit, non-ATPase 10)
- RLBP1 (retinaldehyde binding protein 1)
- FFAR2 (free fatty acid receptor 2)
- EPHA4 (EPH receptor A4)
- SYNRG (synergin gamma)
- HTR3A (5-hydroxytryptamine receptor 3A)
- NUS1P3 (NUS1 pseudogene 3)
- EGFR (epidermal growth factor receptor)
- KDR (kinase insert domain receptor)
- LDAH (lipid droplet associated hydrolase)
- C2CD2 (C2 calcium dependent domain containing 2)
- HAVCR1 (hepatitis A virus cellular receptor 1)
- RPN1 (ribophorin I)
- GRIK3 (glutamate ionotropic receptor kainate type subunit 3)
- B4GALT7 (beta-1,4-galactosyltransferase 7)
- CEBPA (CCAAT enhancer binding protein alpha)
- ALDH9A1 (aldehyde dehydrogenase 9 family member A1)
- MAPKAPK2 (MAPK activated protein kinase 2)
- NAV2 (neuron navigator 2)
- FUT6 (fucosyltransferase 6)
- DYRK1B (dual specificity tyrosine phosphorylation regulated kinase 1B)
- PIK3R4 (phosphoinositide-3-kinase regulatory subunit 4)
- KIF22 (kinesin family member 22)
- CTNNA1 (catenin alpha 1)
- EYA2 (EYA transcriptional coactivator and phosphatase 2)
- ASB1 (ankyrin repeat and SOCS box containing 1)
- GNPAT (glyceronephosphate O-acyltransferase)
- ITCH (itchy E3 ubiquitin protein ligase)
- ARHGDIB (Rho GDP dissociation inhibitor beta)
- TEAD3 (TEA domain transcription factor 3)
- SPAG7 (sperm associated antigen 7)
- COPS7B (COP9 signalosome subunit 7B)
- CDC42BPA (CDC42 binding protein kinase alpha)
- OXCT1 (3-oxoacid CoA-transferase 1)
- DCAF8 (DDB1 and CUL4 associated factor 8)
- HROB (homologous recombination factor with OB-fold)
- CLEC2B (C-type lectin domain family 2 member B)
- ALX3 (ALX homeobox 3)
- GNAI3 (G protein subunit alpha i3)
- PPP1CA (protein phosphatase 1 catalytic subunit alpha)
- ASGR1 (asialoglycoprotein receptor 1)
- ALDOA (aldolase, fructose-bisphosphate A)
- LINC01565 (long independently transcribed non-coding RNA 1565)
- CCDC33 (coiled-coil domain containing 33)
- CLEC1B (C-type lectin domain family 1 member B)
- CLINT1 (clathrin interactor 1)
